Organism: Homo sapiens
Source: Harmonizome dataset Tahoe Therapeutics Tahoe 100M Perturbation Atlas
Set type: drug perturbation
Association: gene-drug perturbation associations by differential expression of gene following drug perturbation
Measurement: gene expression by RNA-seq

Increased expression (100):
- NKD1 (NKD inhibitor of Wnt signaling pathway 1)
- ROBO2 (roundabout guidance receptor 2)
- ROBO1 (roundabout guidance receptor 1)
- SYT1 (synaptotagmin 1)
- MAML2 (mastermind like transcriptional coactivator 2)
- ATXN1 (ataxin 1)
- RUNX1 (RUNX family transcription factor 1)
- DCBLD2 (discoidin, CUB and LCCL domain containing 2)
- PDE4D (phosphodiesterase 4D)
- AHNAK (AHNAK nucleoprotein)
- NAV2 (neuron navigator 2)
- PABPC1 (poly(A) binding protein cytoplasmic 1)
- DST (dystonin)
- SEMA3A (semaphorin 3A)
- DSPP (dentin sialophosphoprotein)
- RERE (arginine-glutamic acid dipeptide repeats)
- TNS3 (tensin 3)
- MGAT5 (alpha-1,6-mannosylglycoprotein 6-beta-N-acetylglucosaminyltransferase)
- HNRNPA2B1 (heterogeneous nuclear ribonucleoprotein A2/B1)
- SLC2A1 (solute carrier family 2 member 1)
- MYCBP2 (MYC binding protein 2)
- ENO1 (enolase 1)
- MACF1 (microtubule actin crosslinking factor 1)
- EEF1A1 (eukaryotic translation elongation factor 1 alpha 1)
- ITPR2 (inositol 1,4,5-trisphosphate receptor type 2)
- EEF2 (eukaryotic translation elongation factor 2)
- PTPN14 (protein tyrosine phosphatase non-receptor type 14)
- EIF4G2 (eukaryotic translation initiation factor 4 gamma 2)
- HSP90AB1 (heat shock protein 90 alpha family class B member 1)
- LMO7 (LIM domain 7)
- PROX1 (prospero homeobox 1)
- ZBTB20 (zinc finger and BTB domain containing 20)
- MKI67 (marker of proliferation Ki-67)
- PPFIBP1 (PPFIB scaffold protein 1)
- MYH9 (myosin heavy chain 9)
- ANLN (anillin, actin binding protein)
- AOPEP (aminopeptidase O (putative))
- TOP2A (DNA topoisomerase II alpha)
- ANXA2 (annexin A2)
- KRT18 (keratin 18)
- KRT8 (keratin 8)
- OXR1 (oxidation resistance 1)
- TMEM123 (transmembrane protein 123)
- ITGA6 (integrin subunit alpha 6)
- POLR2A (RNA polymerase II subunit A)
- TEAD1 (TEA domain transcription factor 1)
- TMSB4X (thymosin beta 4 X-linked)
- FYN (FYN proto-oncogene, Src family tyrosine kinase)
- SNTB1 (syntrophin beta 1)
- SBF2 (SET binding factor 2)
- CDK6 (cyclin dependent kinase 6)
- MED13 (mediator complex subunit 13)
- MACC1 (MET transcriptional regulator MACC1)
- WWOX (WW domain containing oxidoreductase)
- HDAC4 (histone deacetylase 4)
- CDKAL1 (CDKAL1 threonylcarbamoyladenosine tRNA methylthiotransferase)
- PGK1 (phosphoglycerate kinase 1)
- EFNB2 (ephrin B2)
- TPT1 (tumor protein, translationally-controlled 1)
- ZMYND8 (zinc finger MYND-type containing 8)
- MAN1A1 (mannosidase alpha class 1A member 1)
- ATRX (ATRX chromatin remodeler)
- RASSF6 (Ras association domain family member 6)
- SPTBN1 (spectrin beta, non-erythrocytic 1)
- CEMIP2 (cell migration inducing hyaluronidase 2)
- NIPBL (NIPBL cohesin loading factor)
- NFAT5 (nuclear factor of activated T cells 5)
- LPP (LIM domain containing preferred translocation partner in lipoma)
- ZNF292 (zinc finger protein 292)
- HDAC8 (histone deacetylase 8)
- BRWD3 (bromodomain and WD repeat domain containing 3)
- SPATA13 (spermatogenesis associated 13)
- WDFY2 (WD repeat and FYVE domain containing 2)
- BCL2L1 (BCL2 like 1)
- ARHGEF12 (Rho guanine nucleotide exchange factor 12)
- LRBA (LPS responsive beige-like anchor protein)
- BPTF (bromodomain PHD finger transcription factor)
- SRRM2 (serine/arginine repetitive matrix 2)
- PTPRN2 (protein tyrosine phosphatase receptor type N2)
- SKAP1 (src kinase associated phosphoprotein 1)
- FOXP1 (forkhead box P1)
- ETNK1 (ethanolamine kinase 1)
- VIM (vimentin)
- TGFBR2 (transforming growth factor beta receptor 2)
- RAD51B (RAD51 paralog B)
- NF1 (neurofibromin 1)
- JMJD1C (jumonji domain containing 1C)
- ACTN4 (actinin alpha 4)
- YAP1 (Yes1 associated transcriptional regulator)
- SMYD3 (SET and MYND domain containing 3)
- ANKRD28 (ankyrin repeat domain 28)
- ERC1 (ELKS/RAB6-interacting/CAST family member 1)
- APP (amyloid beta precursor protein)
- CDH13 (cadherin 13)
- NCEH1 (neutral cholesterol ester hydrolase 1)
- EZR (ezrin)
- TMEM163 (transmembrane protein 163)
- HUWE1 (HECT, UBA and WWE domain containing E3 ubiquitin protein ligase 1)
- CMIP (c-Maf inducing protein)
- KIZ (kizuna centrosomal protein)

Decreased expression (100):
- HSP90AA1 (heat shock protein 90 alpha family class A member 1)
- MT2A (metallothionein 2A)
- GAPDH (glyceraldehyde-3-phosphate dehydrogenase)
- RPS19 (ribosomal protein S19)
- MRPS6 (mitochondrial ribosomal protein S6)
- SDK1 (sidekick cell adhesion molecule 1)
- RPL35A (ribosomal protein L35a)
- INTS6 (integrator complex subunit 6)
- TMSB10 (thymosin beta 10)
- HSPA5 (heat shock protein family A (Hsp70) member 5)
- MT1X (metallothionein 1X)
- EGR1 (early growth response 1)
- RPL12 (ribosomal protein L12)
- IGF2 (insulin like growth factor 2)
- NSMF (NMDA receptor synaptonuclear signaling and neuronal migration factor)
- ANO1 (anoctamin 1)
- RPL18 (ribosomal protein L18)
- PDGFA (platelet derived growth factor subunit A)
- UBAP2 (ubiquitin associated protein 2)
- SLC20A1 (solute carrier family 20 member 1)
- RPS6 (ribosomal protein S6)
- POTEF (POTE ankyrin domain family member F)
- RPS29 (ribosomal protein S29)
- RPS23 (ribosomal protein S23)
- DHFR (dihydrofolate reductase)
- SEC61G (SEC61 translocon subunit gamma)
- ENO2 (enolase 2)
- HSP90B1 (heat shock protein 90 beta family member 1)
- RPL36 (ribosomal protein L36)
- PER1 (period circadian regulator 1)
- DDIT3 (DNA damage inducible transcript 3)
- RPL23 (ribosomal protein L23)
- ATP1B3 (ATPase Na+/K+ transporting subunit beta 3)
- RPL21 (ribosomal protein L21)
- FOSB (FosB proto-oncogene, AP-1 transcription factor subunit)
- HMGA1 (high mobility group AT-hook 1)
- DDIT4 (DNA damage inducible transcript 4)
- WSB1 (WD repeat and SOCS box containing 1)
- ZCCHC7 (zinc finger CCHC-type containing 7)
- ZFP36L1 (ZFP36 like 1 zinc finger CCCH-type)
- RNF145 (ring finger protein 145)
- LUC7L3 (LUC7 like 3 pre-mRNA splicing factor)
- HSPH1 (heat shock protein family H (Hsp110) member 1)
- FNDC3B (fibronectin type III domain containing 3B)
- RPS3 (ribosomal protein S3)
- PPDPF (pancreatic progenitor cell differentiation and proliferation factor)
- NOP58 (NOP58 ribonucleoprotein)
- COXFA4 (cytochrome c oxidase associated subunit FA4)
- FOSL2 (FOS like 2, AP-1 transcription factor subunit)
- RPL34 (ribosomal protein L34)
- GNB2 (G protein subunit beta 2)
- RPS14 (ribosomal protein S14)
- TBC1D4 (TBC1 domain family member 4)
- ZMIZ2 (zinc finger MIZ-type containing 2)
- SH3BGRL3 (SH3 domain binding glutamate rich protein like 3)
- CLSTN2 (calsyntenin 2)
- CDK2AP2 (cyclin dependent kinase 2 associated protein 2)
- CTNNA3 (catenin alpha 3)
- FTL (ferritin light chain)
- ROMO1 (reactive oxygen species modulator 1)
- PRKAR1B (protein kinase cAMP-dependent type I regulatory subunit beta)
- EEF1G (eukaryotic translation elongation factor 1 gamma)
- CALR (calreticulin)
- SPCS2 (signal peptidase complex subunit 2)
- COX7A2L (cytochrome c oxidase subunit 7A2 like)
- ANKRD37 (ankyrin repeat domain 37)
- BAIAP2 (BAR/IMD domain containing adaptor protein 2)
- DLC1 (DLC1 Rho GTPase activating protein)
- TGFB1 (transforming growth factor beta 1)
- HERPUD1 (homocysteine inducible ER protein with ubiquitin like domain 1)
- CACNB4 (calcium voltage-gated channel auxiliary subunit beta 4)
- RPL27 (ribosomal protein L27)
- TOB1 (transducer of ERBB2, 1)
- STPG4 (sperm-tail PG-rich repeat containing 4)
- FAM107B (family with sequence similarity 107 member B)
- IER3 (immediate early response 3)
- PCBP3 (poly(rC) binding protein 3)
- KIAA0930 (KIAA0930)
- ERLEC1 (endoplasmic reticulum lectin 1)
- ADAM20 (ADAM metallopeptidase domain 20)
- RPS10 (ribosomal protein S10)
- EIF2AK3 (eukaryotic translation initiation factor 2 alpha kinase 3)
- EEIG1 (estrogen-induced osteoclastogenesis regulator 1)
- DNAJC15 (DnaJ heat shock protein family (Hsp40) member C15)
- TGM2 (transglutaminase 2)
- TBCA (tubulin folding cofactor A)
- SPNS2 (SPNS lysolipid transporter 2, sphingosine-1-phosphate)
- GULP1 (GULP PTB domain containing engulfment adaptor 1)
- SMIM29 (small integral membrane protein 29)
- CADM1 (cell adhesion molecule 1)
- ADM (adrenomedullin)
- NGFR (nerve growth factor receptor)
- KHDRBS3 (KH RNA binding domain containing, signal transduction associated 3)
- COX6B1 (cytochrome c oxidase subunit 6B1)
- NTM (neurotrimin)
- VAMP2 (vesicle associated membrane protein 2)
- SERINC2 (serine incorporator 2)
- ZFP36 (ZFP36 zinc finger CCCH-type)
- S100P (S100 calcium binding protein P)
- ARLN (allregulin)

Set: Rucaparib (phosphate)_SW480
Rucaparib (phosphate) perturbation in SW480 cell line (Tahoe Therapeutics)
